Set: LJP005 MCF10A 3H-NVP-AUY922-3.33
Species: Homo sapiens
Database: Enrichr library LINCS L1000 Chem Pert
Set type: genes differentially expressed after treatment with a drug or compound
Resource: https://clue.io/

Up-regulated or higher (62):
HSPH1, DNAJA1, HMOX1, IFI44L, MANF, MMP12, HSPA8, TENT5A, HEXIM1, DCN, BAG3, AGR2, HERPUD1, HSP90B1, DLK1, HSPA5, CANX, CP, PDIA6, BHLHE41, FMO2, CDK19, IGKV1-5, KDELR3, CTSE,
NFATC3, PPP1R3C, ACTA2, MAOB, AKR1C3, CALR, TM4SF1, HYOU1, HSPA6, NDP, WFDC1, HSPB1, GPATCH8, H2BC8, CRABP1, XBP1, CRELD2, DDIT3, DNAJB1, IGKV3-20, SDF2L1, P4HA2, COCH, QPRT, IGL,
SPP1, CHI3L1, HLA-DQA1, HSPA1A, MYLK, GUSBP11, CYBA, NUCB2, WIF1, MZB1, DNAJB9, IGHD

Down-regulated or lower (64):
ACKR3, ADD3, ADIPOQ, ADM, ADRB2, ALDH1A3, AREG, ARL4C, BIK, CAV2, CDC25B, CEBPD, CSTA, CXCL11, DDIT4, DUSP4, DUSP5, DUSP6, EFNB2, EGR1, EGR3, ELK3, EMP1, F2RL1, F3,
FABP4, FOSL1, GADD45A, HBEGF, HES1, HMGA2, IER2, IER3, IGFBP7, JAG1, KCTD12, KLF4, LAMA3, MAFB, MAFF, MCL1, MME, MYC, NFIL3, NFKBIA, NRN1, PHLDA1, PI3, PRKAR2B, S100A8,
S100A9, SERPINB2, SERPINE1, SFRP1, SPRY2, TFAP2A, THBD, THBS1, TIPARP, TRIB2, TSC22D3, WDR3, ZFP36, ZFP36L1
